Organism: Homo sapiens
Source: Enrichr library LINCS L1000 CRISPR KO Consensus Sigs
Set type: genes differentially expressed after knockdown, knockout, mutation or overexpression of the named gene
Resource: https://maayanlab.cloud/sigcom-lincs/#/Download

Up-regulated or higher (245):
GUCA2A, CHGB, NOTCH3, S100A8, UAP1, MAGEA3, BMP4, SERPINE2, TMX4, FABP1, S100B, PCYOX1L, GABRE, LMOD1, TMEM38B, NR3C2, SACS, CDH17, LUC7L3, NAP1L3, MDFIC, CCL18, ZFP36L2, CEACAM7, NTS,
REG1B, HEPH, S100P, DLGAP5, PCP4, AOC1, PPARG, SETBP1, CCL4, LPAR6, LTF, NUSAP1, HIBCH, NDRG1, LGALS4, TMEM47, HNRNPA0, AKR1B10, DTL, COL6A3, GCLC, DUOX2, TPM2, PFKP, NRCAM,
POU4F1, SLC3A1, MAF, TFF1, DEFA5, HSPG2, DEFA6, PIR, RARRES1, GRIA2, ANPEP, MMUT, PPOX, HSD11B1, SUB1, GPX2, DMXL1, SERINC5, DHRS11, KRT13, MAOA, UGT2B17, AKAP7, ID4, PLSCR4,
ANXA1, CXCL1, NEO1, APOO, HOXC6, TTC19, SLC6A8, SRC, NCAM1, STON1, TFF3, IL33, SI, CD320, MAT2A, PDZRN3, TTC3, GCA, TGM2, KIFAP3, EPHX2, LXN, LEF1, TUBB6, DEPTOR,
FAR2, FADS1, CLCA1, G0S2, CA2, ITGA8, CD38, PDE4D, PRKCA, LCN2, DSCC1, SRPX, PI3, ZG16, VCAM1, SERPINB3, PLN, CDH19, CTSZ, XK, NID2, PRDX2, LMNB1, PDSS1, GLOD4,
PRKACB, PRUNE2, PBLD, PLAT, SLC7A1, CYP1B1, PCSK1, CLCA4, MAP3K5, BRCA1, SNCA, CD40, NUDT11, PLP1, TPK1, AMD1, HBB, CD200, SORBS1, IL27RA, ALDH5A1, XPO7, MAN1A1, SSBP2, PSD3,
NRN1, ALDH1A2, KRT15, SLC4A4, NELL2, SATB2, CD177, GPRASP1, PDLIM4, FHL1, HMGB1, VAMP1, LRRC8B, WDR7, TNC, FCGBP, PRAME, SRGN, CXCL8, CEACAM5, GALNT12, GPM6B, MAP2K6, ADAMDEC1, B4GALT6,
PARM1, TCN1, PTBP2, HS2ST1, CXCL6, TMEM158, ARHGAP32, PRKDC, DLD, MMP12, HOXB7, CDCA4, MUC5B, LRRC19, CALML4, GPA33, TBC1D31, NDC80, OLFM4, FA2H, FGFR3, IGFBP5, THSD7A, FAM171A1, NCAPD3,
ACSM3, MUC2, ABCG2, SLC16A1, PDZRN4, NEK2, MYH11, CHEK2, MMP1, PLD1, DES, GALC, COL5A2, TPD52L1, ZNF532, SELENBP1, CHST2, FECH, CSGALNACT1, CHIT1, NEFH, YWHAH, ATP10B, NR2F1, PTPRZ1,
LEFTY1, CSTF2T, LRP4, STEAP1, ZDHHC6, LAMA4, SCRG1, EDNRB, SERPINB9, TAF15, REG1A, TM4SF20, CXCL5, KRT6A, CNN1, KIF15, IL2RG, TSPAN7, HSPA13, CXCL12

Down-regulated or lower (245):
ABAT, ACTN4, ADAM9, ADGRF5, AHSG, AIP, AKIRIN1, ALB, ALDH7A1, AMDHD2, AMIGO2, AMOTL2, ANO1, ANXA3, ANXA9, APOA1, APOA2, AQP5, AREG, ARHGAP29, ARPC1B, ASPN, ASS1, ASXL2, ATG101,
ATP6V1G1, AUTS2, AZGP1, BAIAP2, BCAS4, BCL2L1, BFAR, BIK, BST2, CADM1, CALML5, CAP2, CBX4, CCND1, CD55, CDC34, CDK18, CEBPA, CFB, CGA, CHAC1, CHKA, CLDN3, CLDN4, CLEC3B,
CLU, COG7, COL10A1, COL2A1, COL9A2, CRIP1, CRK, CTTN, CX3CL1, CX3CR1, CXCL10, CXCL14, CYP1A1, CYP4B1, DDIT3, DHRS2, DKK1, DLC1, DNAJA3, DSP, EFHD1, ELF4, ELF5, ELK3, ENPP1,
EPCAM, FASN, FGG, FIS1, FOLR1, FTH1, GALNT6, GNAS, GPRC5A, GPX1, GUK1, HMOX1, HSPA6, IER5, IFI27, IFI44L, IFI6, IFIT1, IFIT2, IFIT3, IGF2BP3, IL32, IL6R, INHBB, IRF7,
ISG15, ITGBL1, KIAA0319L, KLK5, KMT5B, KRT18, KRT23, KRT7, KRT8, LAPTM4B, LBH, LIMCH1, LMO2, LRPAP1, LRRC15, LYPD1, MBP, MECOM, MLPH, MNAT1, MSLN, MT1E, MUC16, MVP, MX1,
MX2, MXD4, MXRA7, MYO6, NCOA3, NDE1, NEDD9, NFATC3, NPIPB3, NUP210, NVL, NXN, OAS1, OASL, ORM1, OSER1, OXTR, PCSK6, PDGFC, PDZD2, PEG10, PEG3, PENK, PERP, PGC,
PHACTR2, PHLDA1, PIP, PLAAT3, PLIN2, PLK2, PLPP2, PLXNB2, POLD4, POR, PPL, PPP1CA, PPP1R15A, PRKCZ, PROM1, PRSS8, PSD4, PTK2, PTN, PXDC1, RAB11FIP1, RAB17, RASSF2, RBP4, RC3H2,
RFTN1, RGS16, RHOD, RNASE1, RPS27L, RRAGA, RRAGC, RRAS2, RSAD2, RTN2, RYBP, S100A4, SCGB1D2, SCGB2A1, SCGB2A2, SDC4, SERPINA5, SETD5, SGCE, SIX1, SLC34A2, SLC38A1, SLC5A6, SLPI, SOWAHC,
SPINK2, SPRED2, SPRY4, SQSTM1, STC2, STK10, STK39, STXBP2, SYNGR3, SYT17, TBC1D8, TBCC, TESC, TEX10, TFAP2C, THBS1, THBS4, TICAM1, TIMM22, TIMP1, TIMP3, TM4SF1, TMT1A, TNFRSF10B, TNFRSF12A,
TNFSF10, TNNC1, TNNT1, TUFT1, TWF2, TXLNA, UQCR11, USP13, VTCN1, WASL, WDR45B, WWC1, ZBTB38, ZDHHC11, ZKSCAN1, ZMAT3, ZNF593, ZNF91, ZNHIT1, ZYX

Gene list: MNDA
